Gene set: CPC011 VCAP 6H-BRD-K52080565-10.0
Species: Homo sapiens
Database: Enrichr library LINCS L1000 Chem Pert
Set type: genes differentially expressed after treatment with a drug or compound
Resource: https://clue.io/

Up-regulated or higher (75):
APBB2 L1CAM RREB1 JPT2 CCR1 KRIT1 KAT7 DLEC1 DDIT4 NPEPL1 ABL1 WNT7A AURKA HSPG2 FMO5 GNL3L LAMC3 ASPN NPRL3 ATXN7L1 PTK2B CYLD TRAPPC6A REEP4 WWC2
WSB2 EPS15 RPA1 KHDRBS3 EHD2 CTRB2 CD163 CASP1 ABI2 ICAM1 ATP11B ITPR1 CYTH1 PPARG RNF34 BCR PIGF RASGRF1 UTP25 NR0B1 LSM14A DNAI2 SOS2 SMYD3 DEXI
ATP2B1 DPYSL4 ITGA6 IL17RC ATXN2L AP3S2 MAU2 ARID5B IL16 AMDHD2 CREBBP NFIB ACSBG1 ERG28 KBTBD2 AAGAB APOE MARS1 CLN5 GPR161 APEH CLCNKB BTD SORBS3 RASA1

Down-regulated or lower (19):
ADM AKR1C1 AKT1 ARTN BEX4 C2orf68 CD3E CDKN2D DUSP3 GFPT1 JADE2 KANSL1L MAN2B1 PSMG1 PTPRK RFX5 SKIC2 SMNDC1 ZNF451
